Gene list: ticarcillin
Species: Homo sapiens
Database: Harmonizome dataset LINCS L1000 CMAP Chemical Perturbation Consensus Signatures
Set type: small molecule perturbation
Association: gene-small molecule associations by differential expression of gene following small molecule perturbation
Measurement: gene expression by L1000 assay

Increased expression (2):
- DMBT1 (deleted in malignant brain tumors 1)
- NRGN (neurogranin)

Decreased expression (3):
- PPP2R5E (protein phosphatase 2 regulatory subunit B'epsilon)
- ANKRD34C (ankyrin repeat domain 34C)
- PTH (parathyroid hormone)
